Erythromycin
Homo sapiens, Enrichr library Proteomics Drug Atlas 2023

Set type: proteins whose abundance changes after treatment with a compound
Resource: https://www.nature.com/articles/s41587-022-01539-0

Up-regulated or higher (147):
- ABHD18 (abhydrolase domain containing 18)
- ADCY10 (adenylate cyclase 10)
- ALG14 (ALG14 UDP-N-acetylglucosaminyltransferase subunit)
- ALKBH6 (alkB homolog 6, nucleotide demethylase)
- APOBEC3G (apolipoprotein B mRNA editing enzyme catalytic subunit 3G)
- B3GALNT1 (beta-1,3-N-acetylgalactosaminyltransferase 1 (Globoside blood group))
- BPTF (bromodomain PHD finger transcription factor)
- BRD10 (bromodomain containing 10)
- C2CD4C (C2 calcium dependent domain containing 4C)
- CCDC97 (coiled-coil domain containing 97)
- CDC42EP3 (CDC42 effector protein 3)
- CDCA3 (cell division cycle associated 3)
- CDX2 (caudal type homeobox 2)
- CFAP36 (cilia and flagella associated protein 36)
- CNEP1R1 (CTD nuclear envelope phosphatase 1 regulatory subunit 1)
- CNPY2 (canopy FGF signaling regulator 2)
- CNTNAP1 (contactin associated protein 1)
- COL6A3 (collagen type VI alpha 3 chain)
- COMMD6 (COMM domain containing 6)
- CRADD (CARD and death domain containing adaptor protein)
- CST6 (cystatin E/M)
- DCAF10 (DDB1 and CUL4 associated factor 10)
- DEPDC1B (DEP domain containing 1B)
- DGCR2 (DiGeorge syndrome critical region gene 2)
- DNAJC22 (DnaJ heat shock protein family (Hsp40) member C22)
- DTD2 (D-aminoacyl-tRNA deacylase 2)
- DZIP3 (DAZ interacting zinc finger protein 3)
- EIF5A (eukaryotic translation initiation factor 5A)
- ENO1 (enolase 1)
- ENOX1 (ecto-NOX disulfide-thiol exchanger 1)
- ERCC6L2 (ERCC excision repair 6 like 2)
- ERCC8 (ERCC excision repair 8, CSA ubiquitin ligase complex subunit)
- ESRRA (estrogen related receptor alpha)
- FER1L5 (fer-1 like family member 5)
- FGFBP1 (fibroblast growth factor binding protein 1)
- FGFR1 (fibroblast growth factor receptor 1)
- FKBP1A (FKBP prolyl isomerase 1A)
- FLYWCH1 (FLYWCH-type zinc finger 1)
- FZD3 (frizzled class receptor 3)
- GALNT18 (polypeptide N-acetylgalactosaminyltransferase 18)
- GNPTAB (N-acetylglucosamine-1-phosphate transferase subunits alpha and beta)
- GPHRA (golgi pH regulator A)
- GPSM2 (G protein signaling modulator 2)
- GRAMD1A (GRAM domain containing 1A)
- GREB1 (growth regulating estrogen receptor binding 1)
- HSCB (HscB mitochondrial iron-sulfur cluster cochaperone)
- IFITM3 (interferon induced transmembrane protein 3)
- INO80D (INO80 complex subunit D)
- JRKL (JRK like)
- KBTBD8 (kelch repeat and BTB domain containing 8)
- KDM4C (lysine demethylase 4C)
- KHDRBS1 (KH RNA binding domain containing, signal transduction associated 1)
- KLHL24 (kelch like family member 24)
- KMT2D (lysine methyltransferase 2D)
- KMT2E (lysine methyltransferase 2E (inactive))
- KMT5C (lysine methyltransferase 5C)
- LEPROTL1 (leptin receptor overlapping transcript like 1)
- LZTS1 (leucine zipper tumor suppressor 1)
- MAGEA2 (MAGE family member A2)
- MIER2 (MIER family member 2)
- MIGA2 (mitoguardin 2)
- MKRN3 (makorin ring finger protein 3)
- MMACHC (metabolism of cobalamin associated C)
- MPZL2 (myelin protein zero like 2)
- MSX1 (msh homeobox 1)
- MTHFD2L (methylenetetrahydrofolate dehydrogenase (NADP+ dependent) 2 like)
- MYH15 (myosin heavy chain 15)
- MYT1 (myelin transcription factor 1)
- NAV3 (neuron navigator 3)
- NEURL4 (neuralized E3 ubiquitin protein ligase 4)
- NR1D2 (nuclear receptor subfamily 1 group D member 2)
- NRBF2 (nuclear receptor binding factor 2)
- NSUN3 (NOP2/Sun RNA methyltransferase 3)
- OGFOD3 (2-oxoglutarate and iron dependent oxygenase domain containing 3)
- OTUD5 (OTU deubiquitinase 5)
- PARPBP (PARP1 binding protein)
- PDGFRL (platelet derived growth factor receptor like)
- PGAM1 (phosphoglycerate mutase 1)
- PGBD1 (piggyBac transposable element derived 1)
- PIP5K1C (phosphatidylinositol-4-phosphate 5-kinase type 1 gamma)
- PITX2 (paired like homeodomain 2)
- PLD6 (phospholipase D family member 6)
- PML (PML nuclear body scaffold)
- PMPCA (peptidase, mitochondrial processing subunit alpha)
- POLR3K (RNA polymerase III subunit K)
- PPIL2 (peptidylprolyl isomerase like 2)
- PPM1H (protein phosphatase, Mg2+/Mn2+ dependent 1H)
- PPP1R14B (protein phosphatase 1 regulatory inhibitor subunit 14B)
- PPP2R3A (protein phosphatase 2 regulatory subunit B''alpha)
- PRELID1 (PRELI domain containing 1)
- PSRC1 (proline and serine rich coiled-coil 1)
- PWWP2B (PWWP domain containing 2B)
- RAB37 (RAB37, member RAS oncogene family)
- RASGRP2 (RAS guanyl releasing protein 2)
- RASSF1 (Ras association domain family member 1)
- RASSF7 (Ras association domain family member 7)
- RBM4B (RNA binding motif protein 4B)
- RBPJL (recombination signal binding protein for immunoglobulin kappa J region like)
- RGN (regucalcin)
- RNF19A (ring finger protein 19A, RBR E3 ubiquitin protein ligase)
- RPGR (retinitis pigmentosa GTPase regulator)
- RPL3 (ribosomal protein L3)
- RPS21 (ribosomal protein S21)
- RPS26 (ribosomal protein S26)
- RUNDC1 (RUN domain containing 1)
- RWDD2B (RWD domain containing 2B)
- SAMD12 (sterile alpha motif domain containing 12)
- SAXO6 (stabilizer of axonemal microtubules 6)
- SDCCAG8 (SHH signaling and ciliogenesis regulator SDCCAG8)
- SERPINC1 (serpin family C member 1)
- SET (SET nuclear proto-oncogene)
- SHROOM1 (shroom family member 1)
- SIGIRR (single Ig and TIR domain containing)
- SLC41A3 (solute carrier family 41 member 3)
- SNAPC2 (small nuclear RNA activating complex polypeptide 2)
- SNRPC (small nuclear ribonucleoprotein polypeptide C)
- SNX24 (sorting nexin 24)
- SPRTN (SprT-like N-terminal domain)
- SPTBN5 (spectrin beta, non-erythrocytic 5)
- SRXN1 (sulfiredoxin 1)
- TDG (thymine DNA glycosylase)
- TEX15 (testis expressed 15, meiosis and synapsis associated)
- TFAP2E (transcription factor AP-2 epsilon)
- TFDP1 (transcription factor Dp-1)
- TMC4 (transmembrane channel like 4)
- TMX2 (thioredoxin related transmembrane protein 2)
- TOR1AIP2 (torsin 1A interacting protein 2)
- TRIM37 (tripartite motif containing 37)
- TSLIG3C (tRNA splicing ligase complex subunit 3C)
- TSSC4 (tumor suppressing subtransferable candidate 4)
- TTC3 (tetratricopeptide repeat domain 3)
- TTC31 (tetratricopeptide repeat domain 31)
- TTLL4 (tubulin tyrosine ligase like 4)
- UPF3A (UPF3A regulator of nonsense mediated mRNA decay)
- VPS54 (VPS54 subunit of GARP complex)
- VWA1 (von Willebrand factor A domain containing 1)
- VWDE (von Willebrand factor D and EGF domains)
- WASHC2C (WASH complex subunit 2C)
- WDFY2 (WD repeat and FYVE domain containing 2)
- WSB1 (WD repeat and SOCS box containing 1)
- ZDHHC8 (zDHHC palmitoyltransferase 8)
- ZIC2 (Zic family zinc finger 2)
- ZNF362 (zinc finger protein 362)
- ZNF428 (zinc finger protein 428)
- ZNF431 (zinc finger protein 431)
- ZNF462 (zinc finger protein 462)
- ZNF776 (zinc finger protein 776)

Down-regulated or lower (145):
- PFDN1 (prefoldin subunit 1)
- PCBD1 (pterin-4 alpha-carbinolamine dehydratase 1)
- MECR (mitochondrial trans-2-enoyl-CoA reductase)
- POMP (proteasome maturation protein)
- ZCCHC24 (zinc finger CCHC-type containing 24)
- HEXIM2 (HEXIM P-TEFb complex subunit 2)
- UQCRFS1 (ubiquinol-cytochrome c reductase, Rieske iron-sulfur polypeptide 1)
- F13A1 (coagulation factor XIII A chain)
- SMARCC2 (SWI/SNF related BAF chromatin remodeling complex subunit C2)
- OSCP1 (organic solute carrier partner 1)
- ZFYVE26 (zinc finger FYVE-type containing 26)
- DIPK1A (divergent protein kinase domain 1A)
- CMTM4 (CKLF like MARVEL transmembrane domain containing 4)
- CEP57 (centrosomal protein 57)
- MRPL50 (mitochondrial ribosomal protein L50)
- MLLT3 (MLLT3 super elongation complex subunit)
- FAM193A (family with sequence similarity 193 member A)
- MAN2C1 (mannosidase alpha class 2C member 1)
- TRIM41 (tripartite motif containing 41)
- ABAT (4-aminobutyrate aminotransferase)
- NUS1 (NUS1 dehydrodolichyl diphosphate synthase subunit)
- NFKBIA (NFKB inhibitor alpha)
- DBI (diazepam binding inhibitor, acyl-CoA binding protein)
- SLC30A3 (solute carrier family 30 member 3)
- MED8 (mediator complex subunit 8)
- NUDT14 (nudix hydrolase 14)
- PKHD1 (PKHD1 ciliary IPT domain containing fibrocystin/polyductin)
- UQCRH (ubiquinol-cytochrome c reductase hinge protein)
- CHCHD4 (coiled-coil-helix-coiled-coil-helix domain containing 4)
- TNNC2 (troponin C2, fast skeletal type)
- RNF170 (ring finger protein 170)
- SMAD3 (SMAD family member 3)
- DNM1L (dynamin 1L)
- FBXW9 (F-box and WD repeat domain containing 9)
- TUBAL3 (tubulin alpha like 3)
- TTYH3 (tweety family member 3)
- SNX16 (sorting nexin 16)
- MARCKS (myristoylated alanine rich protein kinase C substrate)
- PLOD2 (procollagen-lysine,2-oxoglutarate 5-dioxygenase 2)
- HLA-F (major histocompatibility complex, class I, F)
- OGFRL1 (opioid growth factor receptor like 1)
- BMP4 (bone morphogenetic protein 4)
- CDC37L1 (cell division cycle 37 like 1, HSP90 cochaperone)
- ZNF276 (zinc finger protein 276)
- TBC1D14 (TBC1 domain family member 14)
- MCFD2 (multiple coagulation factor deficiency 2, ER cargo receptor complex subunit)
- ZNF724 (zinc finger protein 724)
- SYK (spleen associated tyrosine kinase)
- HBA1 (hemoglobin subunit alpha 1)
- FBXL14 (F-box and leucine rich repeat protein 14)
- BICRAL (BICRA like chromatin remodeling complex associated protein)
- BLOC1S4 (biogenesis of lysosomal organelles complex 1 subunit 4)
- PLIN2 (perilipin 2)
- TANK (TRAF family member associated NFKB activator)
- SHB (SH2 domain containing adaptor protein B)
- LGALS1 (galectin 1)
- ENTPD2 (ectonucleoside triphosphate diphosphohydrolase 2)
- DMXL2 (Dmx like 2)
- ATP7B (ATPase copper transporting beta)
- RNF123 (ring finger protein 123)
- GORAB (golgin, RAB6 interacting)
- ATG2A (autophagy related 2A)
- KDELR2 (KDEL endoplasmic reticulum protein retention receptor 2)
- TSR2 (TSR2 ribosome maturation factor)
- RIN3 (Ras and Rab interactor 3)
- TTC14 (tetratricopeptide repeat domain 14)
- ISCA2 (iron-sulfur cluster assembly 2)
- ABLIM2 (actin binding LIM protein family member 2)
- TFCP2L1 (transcription factor CP2 like 1)
- DISP2 (dispatched RND transporter family member 2)
- SCAMP2 (secretory carrier membrane protein 2)
- IRX4 (iroquois homeobox 4)
- FAM110C (family with sequence similarity 110 member C)
- AZGP1 (alpha-2-glycoprotein 1, zinc-binding)
- ATG13 (autophagy related 13)
- ATP9B (ATPase phospholipid transporting 9B)
- SRD5A3 (steroid 5 alpha-reductase 3)
- MXRA7 (matrix remodeling associated 7)
- BTBD9 (BTB domain containing 9)
- TCTN2 (tectonic family member 2)
- GATC (glutamyl-tRNA amidotransferase subunit C)
- BOK (BCL2 family apoptosis regulator BOK)
- PLAUR (plasminogen activator, urokinase receptor)
- AGPAT2 (1-acylglycerol-3-phosphate O-acyltransferase 2)
- CCNE2 (cyclin E2)
- BRPF3 (bromodomain and PHD finger containing 3)
- ZNF264 (zinc finger protein 264)
- BAIAP3 (BAI1 associated protein 3)
- BACE2 (beta-secretase 2)
- H1-0 (H1.0 linker histone)
- MSLN (mesothelin)
- ARSD (arylsulfatase D)
- FAM3A (FAM3 metabolism regulating signaling molecule A)
- SC5D (sterol-C5-desaturase)
- EPB41L5 (erythrocyte membrane protein band 4.1 like 5)
- PLXND1 (plexin D1)
- SUCO (SUN domain containing ossification factor)
- IL6ST (interleukin 6 cytokine family signal transducer)
- SLC9A7 (solute carrier family 9 member A7)
- NEBL (nebulette)
- YAP1 (Yes1 associated transcriptional regulator)
- WDR24 (WD repeat domain 24)
- PTK2B (protein tyrosine kinase 2 beta)
- G2E3 (G2/M-phase specific E3 ubiquitin protein ligase)
- SYT7 (synaptotagmin 7)
- ATG4C (autophagy related 4C cysteine peptidase)
- SRCIN1 (SRC kinase signaling inhibitor 1)
- LYPLA2 (lysophospholipase 2)
- CC2D2A (coiled-coil and C2 domain containing 2A)
- ELF4 (E74 like ETS transcription factor 4)
- MIS12 (MIS12 kinetochore complex component)
- TSC22D2 (TSC22 domain family member 2)
- ARHGAP23 (Rho GTPase activating protein 23)
- TMEM63A (transmembrane protein 63A)
- UBIAD1 (UbiA prenyltransferase domain containing 1)
- RASSF3 (Ras association domain family member 3)
- ZNF195 (zinc finger protein 195)
- RNF139 (ring finger protein 139)
- CENPU (centromere protein U)
- HEMK2 (HemK methyltransferase 2, ETF1 glutamine and histone H4 lysine)
- SGSH (N-sulfoglucosamine sulfohydrolase)
- CKM (creatine kinase, M-type)
- GMDS (GDP-mannose 4,6-dehydratase)
- NDUFB8 (NADH:ubiquinone oxidoreductase subunit B8)
- DAAM1 (dishevelled associated activator of morphogenesis 1)
- CALM2 (calmodulin 2)
- POLE4 (DNA polymerase epsilon 4, accessory subunit)
- DOHH (deoxyhypusine hydroxylase)
- GRHL1 (grainyhead like transcription factor 1)
- SLX4 (SLX4 structure-specific endonuclease subunit)
- RNPEPL1 (arginyl aminopeptidase like 1)
- TRMT44 (tRNA methyltransferase 44 homolog)
- GINS2 (GINS complex subunit 2)
- NUCB1 (nucleobindin 1)
- HINT2 (histidine triad nucleotide binding protein 2)
- PXMP4 (peroxisomal membrane protein 4)
- PITPNC1 (phosphatidylinositol transfer protein cytoplasmic 1)
- METTL26 (methyltransferase like 26)
- PDE6D (phosphodiesterase 6D)
- MYL3 (myosin light chain 3)
- WASHC3 (WASH complex subunit 3)
- ZNF22 (zinc finger protein 22)
- NUDT18 (nudix hydrolase 18)
- CSNK1A1L (casein kinase 1 alpha 1 like)
- LMF1 (lipase maturation factor 1)
